Set: Liver RNA M9 Module (Magenta) PMID26900923
Species: Mus musculus
Database: Enrichr library HDSigDB Mouse 2021
Study: PMID:26900923
Set type: gene signatures collected for Huntington's disease research
Resource: https://www.hdinhd.org/

Genes (463):
Aass, Abat, Abcb8, Abcd1, Abhd12, Abhd14a, Abhd16a, Abhd18, Acad12, Acad9, Acadsb, Aco1, Acsf3, Acsm1, Acy1, Adh5, Adhfe1, Adk, Adsl, Afmid, Aga, Agmat, Agxt2, Aifm1, Akr1d1,
Aldh1b1, Aldh1l1, Aldh4a1, Aldh5a1, Aldh6a1, Aldh7a1, Aldh8a1, Aldh9a1, Alg6, Anapc11, Anapc5, Angptl3, Anxa6, Ap1s1, Apof, Aqp11, Aqp4, Aqp9, Arf5, Arg1, Arhgef37, Arhgef9, Arsk, As3mt, Ascc1,
Asgr1, Asnsd1, Aspa, Aspscr1, Asrgl1, Atad3a, Atg10, Atg5, Atg7, Atp6v0a1, Auh, Babam2, Bcap29, Bckdhb, Bdh2, Bhmt1b, Bhmt2, Bloc1s6, Blvra, Borcs7, Bphl, Brd7, Cab39l, Cabcoco1, Casp7,
Catsper2, Ccdc159, Ccnc, Ccs, Cebpe, Cebpzos, Cela1, Cenpm, Cenpx, Cfap126, Chrne, Cideb, Cisd3, Clcn2, Cmbl, Cmc1, Cnpy2, Cntrl, Commd3, Commd4, Copz2, Coq4, Coq7, Cox14, Cpm,
Cpped1, Cps1, Cpsf3, Cpsf4l, Cr1l, Cryl1, Cryz, Cth, Ctnna1, Ctso, Cyb5a, Cyb5r3, Cyp17a1, Cyp1a2, Cyp20a1, D2hgdh, Dap3, Dbt, Dcaf12l1, Dcxr, Dera, Dglucy, Dhrs7b, Dis3l2, Dld,
Dmgdh, Dpyd, Dpys, Drc8, Dtd1, Dynlt3, Ebp, Echs1, Eef1akmt1, Efna5, Ell3, Emc9, Eral1, Etfrf1, Exd2, Exosc7, F11, F7, Fah, Fahd2a, Fars2, Fbp1, Fggy, Fig4, Firre,
Flacc1, Ftcd, Fuom, Fuz, Fxyd7, Gamt, Gatb, Gcat, Gcdh, Gch1, Gfm1, Gins1, Gls2, Glt1d1, Gnmt, Gnpat, Golt1a, Gosr1, Got1, Gpcpd1, Gphn, Gpld1, Gpt, Grid1, Grik5,
Gskip, Gsta13, Gsto2, Gstt1, Gstz1, Guf1, Gypc, Gzf1, Haao, Hadh, Hat1, Haus1, Hdac10, Hdac3, Hebp1, Hgd, Hgfac, Hibadh, Hibch, Hint3, Hmgn2, Hnmt, Hpd, Hpf1, Hspa9,
Htra4, Idh3g, Ido2, Idua, Ift27, Iftap, Ikbkb, Il1rap, Immt, Iqcg, Isca2, Isoc1, Itgb3bp, Ivd, Iyd, Jkamp, Kifap3, Klf1, Kptn, Krt8, Kxd1, Lactb2, Lamb3, Lamp2, Lancl2,
Lap3, Lclat1, Lect2, Lhpp, Limd2, Lrrc19, Lrrc40, Lrrc61, Lrtm1, Luc7l2, Lyplal1, M6pr, Macrod1, Mafg, Man2c1, Maob, Map2k3, Masp2, Mat1a, Mccc1, Mccc2, Mfn2, Mgmt, Mipep, Mmachc,
Mmut, Mnd1, Mpdu1, Mpnd, Mpst, Mpv17l, Mpv17l2, Mrpl23, Mrpl27, Mrpl40, Mrpl54, Mrps16, Msh5, Msl3, Msrb2, Mst1, Mtch1, Mthfd1, Mthfsd, Mtln, Mylk, Myo1b, Naa35, Nadsyn1, Nars2,
Nat9, Ncam2, Ndrg2, Ndufaf3, Ndufaf7, Ndufs1, Neb, Nipsnap1, Nit1, Nme4, Nol3, Nqo1, Nsun6, Nubpl, Nudt1, Nudt12, Nudt9, Oat, Ociad1, Olfm3, Opa1, Osgep, Otc, P2rx3, Pah,
Paox, Papss2, Pcbd1, Pcca, Pccb, Pdcd6, Pdha1, Pdk2, Pecr, Pex12, Pex7, Phyhd1, Pigl, Pipox, Pitrm1, Pla1a, Plppr2, Pm20d1, Pnpla7, Polr3gl, Pon1, Ppargc1a, Ppdpf, Ppif, Ppp1r1b,
Ppp1r9a, Prdx3, Prdx6, Prelid1, Prnp, Prodh, Prr13, Prss36, Prxl2a, Psmg2, Ptgr2, Pum3, Pxmp2, Qdpr, Qprt, Rab10, Rab14, Rab23, Rad23a, Rad9b, Rarres2, Rdh5, Rdm1, Rgl2, Rgn,
Rnf149, Ropn1l, Rpa1, Rpgrip1, Rsrc1, Rsrc2, Rusf1, Rwdd2b, Samm50, Sardh, Sdc2, Sdf4, Sdha, Sdhd, Sds, Selenbp1, Serhl, Serpinc1, Serpinf1, Sf3b2, Sfxn1, Sfxn2, Sh3glb2, Shld1, Shmt1,
Shmt2, Shpk, Sirt5, Slc15a5, Slc22a4, Slc23a1, Slc25a11, Slc25a21, Slc26a1, Slc28a1, Slc2a5, Slc33a2, Slc38a3, Slc38a4, Slc47a1, Slc50a1, Slc67a1, Slc6a12, Slc7a2, Slco2b1, Snx9, Sorbs3, Spc24, Spp2, Sqor,
Srbd1, Sri, Stap2, Stard5, Sucla2, Sulf2, Sult1a1, Sult1b1, Sun3, Svip, Sys1, Tcea3, Tcn2, Tdo2, Tecr, Thnsl2, Timm21, Tlcd2, Tmem129, Tmem14a, Tmem14c, Tmem179b, Tmem220, Tmem86b, Tmprss4,
Tmprss9, Tpd52l1, Tpi1, Tpk1, Tpmt, Trap1, Trappc1, Trappc6a, Trmt2b, Tst, Ttc38, Ttc39c, Tusc3, Txnrd2, Ube2b, Ubl7, Ubxn8, Ugt2a3, Upb1, Uqcc3, Uroc1, Usp50, Vdac1, Vdac2, Vps28,
Wdr83, Xrcc4, Xrcc5, Xrcc6, Yif1a, Yif1b, Yipf1, Zap70, Zbtb48, Zdhhc4, Zmat1, Zranb3, Zswim7
